Organism: Homo sapiens
Source: Enrichr library LINCS L1000 Chem Pert
Set type: genes differentially expressed after treatment with a drug or compound
Resource: https://clue.io/

Up-regulated or higher (82):
- PRPF18 (pre-mRNA processing factor 18)
- JMJD7 (jumonji domain containing 7)
- ATP2A3 (ATPase sarcoplasmic/endoplasmic reticulum Ca2+ transporting 3)
- PRB1 (proline rich protein BstNI subfamily 1)
- CHD8 (chromodomain helicase DNA binding protein 8)
- AGPAT1 (1-acylglycerol-3-phosphate O-acyltransferase 1)
- HADHA (hydroxyacyl-CoA dehydrogenase trifunctional multienzyme complex subunit alpha)
- ERAP1 (endoplasmic reticulum aminopeptidase 1)
- CACNA1I (calcium voltage-gated channel subunit alpha1 I)
- CD81 (CD81 molecule)
- NREP (neuronal regeneration related protein)
- MELK (maternal embryonic leucine zipper kinase)
- NR0B1 (nuclear receptor subfamily 0 group B member 1)
- TCF12 (transcription factor 12)
- CEP97 (centrosomal protein 97)
- DNAH17 (dynein axonemal heavy chain 17)
- TRPV6 (transient receptor potential cation channel subfamily V member 6)
- CYLD (CYLD lysine 63 deubiquitinase)
- CACNB2 (calcium voltage-gated channel auxiliary subunit beta 2)
- ANKRD12 (ankyrin repeat domain 12)
- TAF4 (TATA-box binding protein associated factor 4)
- MYO10 (myosin X)
- ANXA2P2 (annexin A2 pseudogene 2)
- ZNF586 (zinc finger protein 586)
- TMEM109 (transmembrane protein 109)
- LAMB4 (laminin subunit beta 4)
- DICER1 (dicer 1, ribonuclease III)
- DTX3 (deltex E3 ubiquitin ligase 3)
- DAPK3 (death associated protein kinase 3)
- ST8SIA2 (ST8 alpha-N-acetyl-neuraminide alpha-2,8-sialyltransferase 2)
- CLN3 (CLN3 lysosomal/endosomal transmembrane protein, battenin)
- CAT (catalase)
- ZZZ3 (zinc finger ZZ-type containing 3)
- TJP1 (tight junction protein 1)
- HBB (hemoglobin subunit beta)
- DPYSL4 (dihydropyrimidinase like 4)
- AKAP13 (A-kinase anchoring protein 13)
- LYRM1 (LYR motif containing 1)
- ALDH3A1 (aldehyde dehydrogenase 3 family member A1)
- CYP1A2 (cytochrome P450 family 1 subfamily A member 2)
- LOC1720
- IMPG1 (interphotoreceptor matrix proteoglycan 1)
- ERG (ETS transcription factor ERG)
- BIRC5 (baculoviral IAP repeat containing 5)
- OSBPL3 (oxysterol binding protein like 3)
- RREB1 (ras responsive element binding protein 1)
- ACTG1 (actin gamma 1)
- AGRN (agrin)
- PHGDH (phosphoglycerate dehydrogenase)
- TMT1A (thiol methyltransferase 1A)
- MVB12B (multivesicular body subunit 12B)
- HSPH1 (heat shock protein family H (Hsp110) member 1)
- HSP90B1 (heat shock protein 90 beta family member 1)
- PTK2B (protein tyrosine kinase 2 beta)
- ITGB5 (integrin subunit beta 5)
- CENPC (centromere protein C)
- AVEN (apoptosis and caspase activation inhibitor)
- HAX1 (HCLS1 associated protein X-1)
- AKAP9 (A-kinase anchoring protein 9)
- ZZEF1 (zinc finger ZZ-type and EF-hand domain containing 1)
- CCL17 (C-C motif chemokine ligand 17)
- IGHM (immunoglobulin heavy constant mu)
- NR0B2 (nuclear receptor subfamily 0 group B member 2)
- ALDOB (aldolase, fructose-bisphosphate B)
- ANXA2P1 (annexin A2 pseudogene 1)
- CCR1 (C-C motif chemokine receptor 1)
- CCND3 (cyclin D3)
- CDKN2A (cyclin dependent kinase inhibitor 2A)
- CEP104 (centrosomal protein 104)
- HMBS (hydroxymethylbilane synthase)
- FN1 (fibronectin 1)
- NTRK2 (neurotrophic receptor tyrosine kinase 2)
- DOCK6 (dedicator of cytokinesis 6)
- OPRM1 (opioid receptor mu 1)
- BSPRY (B-box and SPRY domain containing)
- SYNGR3 (synaptogyrin 3)
- LOXL1 (lysyl oxidase like 1)
- EP300 (EP300 lysine acetyltransferase)
- XK (X-linked Kx blood group antigen, Kell and VPS13A binding protein)
- SLC26A1 (solute carrier family 26 member 1)
- CA5BP1 (carbonic anhydrase 5B pseudogene 1)
- HEMK1 (HemK methyltransferase 1, mitochondrial release factors N(5)-glutamine)

Down-regulated or lower (69):
ABCB6, ABCD3, ADRA2A, ALDH18A1, AMFR, ANK2, APEH, APMAP, ARHGEF18, ARL6IP4, ATP2B1, BRD4, C1QA, CACNB1, CACNG4, CACNG5, CALHM2, CALM1, CASP6, CCL18, CCNC, CCNH, CD3E, CDC14B, CDKN2D,
CHML, CLBA1, COG7, COL4A3, COMT, COPS8, CRELD1, CTNNA1, CTNND1, CTTN, DCAF8, DDR1, DSN1, DYRK1B, ENPP1, FBLN5, FBN1, GABBR2, GFPT1, GTF3A, GZMA, HLA-DRA, IFNA21, IL16, JADE2,
LOC440434, MYO1F, NMT1, NRG1, OR7A5, PGGT1B, PLP2, SKIC2, SMYD3, SPAG7, TMEM230, YKT6, ZNF783, ZNF79, ZNHIT2, ZNHIT6, ZWILCH, ZXDB, ZXDC

Gene list: CPC001 HCC515 6H-pyrrolidinedithiocarbamate ammonium-10.0
